Organism: Mus musculus
Source: Enrichr library Gene Perturbations from GEO
Set type: genes differentially expressed after knockdown, knockout, mutation or overexpression of the named gene
Resource: http://www.ncbi.nlm.nih.gov/geo/

Up-regulated or higher (452):
Itga3 Psmb9 Pxdn Adgrl2 Reep3 Tpm4 Igfbp3 Rhob Flnb Sh3glb1 Fndc3c1 Pnma5 Ca2 Klf6 Prss23 Phldb2 Tagln Gli3 Anxa5 Kpna4 Col1a2 Fgfbp1 Slc40a1 Insig1 Clu
Specc1 Tead3 Cyb5d1 Zswim6 Col1a1 Efnb2 Marchf8 Nnat Fzd2 Gm3373 Zdhhc9 Nefm Stard4 1700052K11Rik Irgm2 Ddit4 Ccdc25 Cast Rhpn2 Fam107b Elovl1 Ccn4 Igtp D3Ertd740e Smoc1
Gpc3 Zfp758 Slc16a6 Ankrd50 Meioc Col4a2 Psme2 Ca4 H2-T22 Nudt11 Irs1 Anxa1 B2m Ptk7 Nox4 Hpn Ahnak2 Traf4 Psmb8 Rgs10 Sh3bgrl Retreg1 Bmal2 Jun Tox3
Chst15 Ccn1 Ccng1 Snhg14 Tmcc3 Tgoln2 Ptpn9 Cxcl16 Ccn2 Selenon Myo1c Nmi Rab34 Marveld2 Dusp4 Rgp1 Phlda1 Pcdh1 Dsc2 Prickle1 Ier3 2900054C01Rik Lrp2 Efna5 Wnt4 Slc39a8
H2-Q7 LOC100504348 Gca Pkia Cited1 Rab30 Fhl2 Gbp2 Dusp14 Setd7 Shroom2 Tpbg Pdpn Spdyaos Pphln1 Cldn7 9430034F23Rik Itm2a Il33 Dazl GM3626 Errfi1 Kif1a Eomes Susd4
Gm2897 Rrad Dusp5 Snrpn Lefty1 AI661453 Pank3 Pls3 1700013H16Rik Lpar6 Crabp2 Tcf7l1 Sp5 Cdkn1a Slc25a24 Nt5e Lgals1 Lmo4 Glrx T Hdgfl3 Rhox2a Cldn6 Rdh11 Tspan7
Gap43 Prss8 Utp14a Tgtp1 Unc45b Fkbp10 Nap1l2 Fmr1nb Parp9 Tex19.1 Tgfb2 Emb Peg10 Tacstd2 Prag1 Rnd3 Pex2 Serinc5 Shroom4 Xlr4c Igf2 Plk2 Cnn2 AU021025 Trim12c
Klf7 App Tlcd3a Krt7 S100a6 Gulp1 Plaur Nab2 Fthl17-ps1 P3h4 Glod5 Rimklb Tec Nuak1 Dppa3 Chd7 Zic5 Plekhg2 Golph3 Sema3c Galnt7 Ank Gpx3 Ltb Magel2
F3 Cyfip2 Acot1 Arrb1 Bhlhe40 Tpm1 Diaph2 Dsel Slc16a3 Efemp1 Arl4c Gbp2b Sfrp2 Elovl4 Aadat Amotl1 Tax1bp3 Esrp1 Eif2s3y Cdc42ep1 Mfap3l Smim3 Epb41l5 Dok2 Igfbp4
Ptpn14 Frmd4b Sema3e Plch1 Kcnk1 Fst Cald1 Vwa2 Pwwp3b Tent5b Cav1 Gabrb3 Myh3 Ms4a4d Podxl Gsn Sertad4 Parp12 Tro Calcoco2 Dnmt3b Epb41l3 Cdh2 Lgalsl C77648
Rftn1 Isg15 Mex3b Pm20d2 Stk26 Cd24a Wdr81 Tapbp Capn2 Ugt8a Nefl Taf15 Itpripl2 A130064L14RIK Fgf5 Cysltr1 Pgap4 Cyct Yaf2 Micall1 Rnf128 Parva Ybx2 Pitx2 Vgll3
Klhl13 Alyreffm10 Clcn4 Plin2 Sesn3 Vrtn Rbms1 Axl Uba1y Pramel3d Marcks Parp10 Acta1 Plekha2 Vgf Zfp354c Wipf2 Plscr3 Nxf3 Thbs3 Gatm Pgap1 Otx2 Thbs1 Sall2
Col7a1 Gpat2 Tmem132a Magea9 Tmem47 Lad1 Irf1 Nrep Fgf13 Serpine2 Stbd1 Moxd1 Bst2 Erap1 Sos2 Rtl8a Zyx Gpx8 Zfp946 Sox11 Wls Shb Lpar1 S100a11 H19
Gm16233 Cthrc1 Rbm43 Ets1 Magohb Samd4 Map3k3 Pim2 Col5a1 Serpinh1 Krt19 Sfn Mir22hg Sprr2a1 Malat1 Rhobtb3 Lefty2 Uty Bmp8b Cxcl10 Zic2 Zfp36 Coch Zfp146 Fosl2
Prom1 Slc43a3 Pmp22 Fos Scml2 Perp Tek Bach2 Irgm1 Dusp3 Pou3f1 Lpar4 Timm8a2 Bnip3 Nes Kctd12b Sertad2 Serpine1 Krt18 P4ha2 Jmjd4 Dbn1 Tspan2 Bpnt2 Gbp7
Id2 Gbp3 2610528J11Rik Aim2 Unc5b Actc1 Reep5 Syt11 H3f3b Rp2 Actn2 Cryab Lpp Hmgn3 9130008F23Rik Pkdcc Cdc50b Cnn1 B830008J18RIK Dsp Notch3 Acsl5 Lpl Rims1 Tnfrsf12a
Card10 Tmem98 Pxdc1 Crym Tgfb1i1 Anxa3 Zscan4a Rhbdf1 Pde3b Psors1c2 Gm9564 Comt Ifi35 Rdh10 9630010G10Rik Mmp2 Myl9 Krt8 Pfkfb3 Ghr Gng12 Sprr2a2 Csrp1 AA409587 LHFP
Nrk Dcaf12l1 Trpv2 Acsl4 Vwa5a Zfp608 Ddx3y 9930031P18Rik Prtg Xlr3b Morc4 Irs2 Erdr1x Usp26 Cited2 Lratd2 Tmem54 Tes Colec12 Pdlim2 Tmem63a Flnc Amotl2 Wt1 Ascc2
Zdhhc2

Down-regulated or lower (148):
- 1700019A02Rik (RIKEN cDNA 1700019A02 gene)
- 2610318N02Rik (RIKEN cDNA 2610318N02 gene)
- 3110040N11Rik (RIKEN cDNA 3110040N11 gene)
- 4930444M15Rik (RIKEN cDNA 4930444M15 gene)
- Adgrd1 (adhesion G protein-coupled receptor D1)
- Ankrd35 (ankyrin repeat domain 35)
- Aplp1 (amyloid beta precursor like protein 1)
- Arhgap9 (Rho GTPase activating protein 9)
- As3mt (arsenite methyltransferase)
- Bbs2 (Bardet-Biedl syndrome 2)
- BC028528 (cDNA sequence BC028528)
- Bcl3 (B cell leukemia/lymphoma 3)
- Bdh2 (3-hydroxybutyrate dehydrogenase, type 2)
- Bmp4 (bone morphogenetic protein 4)
- Ccdc112 (coiled-coil domain containing 112)
- Ccdc3 (coiled-coil domain containing 3)
- Ccnd2 (cyclin D2)
- Cd68 (CD68 antigen)
- Ceacam1 (CEA cell adhesion molecule 1)
- Cisd3 (CDGSH iron sulfur domain 3)
- Clgn (calmegin)
- Clmb (calcimembrin)
- Cotl1 (coactosin like F-actin binding protein 1)
- Cpne5 (copine V)
- Cradd (CASP2 and RIPK1 domain containing adaptor with death domain)
- Cubn (cubilin)
- D17H6S56E-5 (DNA segment, Chr 17, human D6S56E 5)
- D1Pas1 (DNA segment, Chr 1, Pasteur Institute 1)
- Dapp1 (dual adaptor for phosphotyrosine and 3-phosphoinositides 1)
- Def6 (differentially expressed in FDCP 6)
- E2f2 (E2F transcription factor 2)
- Ech1 (enoyl coenzyme A hydratase 1, peroxisomal)
- Epas1 (endothelial PAS domain protein 1)
- Esam (endothelial cell-specific adhesion molecule)
- Esrrb (estrogen related receptor, beta)
- Etv4 (ets variant 4)
- Exoc3l (exocyst complex component 3-like)
- F630007L15Rik (RIKEN cDNA F630007L15 gene)
- Fam178b (family with sequence similarity 178, member B)
- Fblim1 (filamin binding LIM protein 1)
- Fbxo2 (F-box protein 2)
- Fzd5 (frizzled class receptor 5)
- Gbx2 (gastrulation brain homeobox 2)
- Gjb3 (gap junction protein, beta 3)
- Gjb5 (gap junction protein, beta 5)
- Gli1 (GLI-Kruppel family member GLI1)
- Gli2 (GLI-Kruppel family member GLI2)
- GM10047
- Gm6756 (predicted gene 6756)
- Gprc5b (G protein-coupled receptor, family C, group 5, member B)
- Gpsm3 (G-protein signalling modulator 3 (AGS3-like, C. elegans))
- Gpt2 (glutamic pyruvate transaminase (alanine aminotransferase) 2)
- Grb10 (growth factor receptor bound protein 10)
- Grhl3 (grainyhead like transcription factor 3)
- Grtp1 (GH regulated TBC protein 1)
- Gsta3 (glutathione S-transferase, alpha 3)
- Hck (Hck proto-oncogene, Src family tyrosine kinase)
- Hmces (5-hydroxymethylcytosine (hmC) binding, ES cell specific)
- Hsd17b14 (hydroxysteroid (17-beta) dehydrogenase 14)
- Hspb6 (heat shock protein family B (small) member 6)
- Ift70b (intraflagellar transport 70B)
- Igsf21 (immunoglobulin superfamily, member 21)
- Ildr1 (immunoglobulin-like domain containing receptor 1)
- Inhbb (inhibin beta-B)
- Itpka (inositol 1,4,5-trisphosphate 3-kinase A)
- Kank4 (KN motif and ankyrin repeat domains 4)
- Kcnk5 (potassium channel, subfamily K, member 5)
- Kdelr3 (KDEL (Lys-Asp-Glu-Leu) endoplasmic reticulum protein retention receptor 3)
- Khdc3 (KH domain containing 3, subcortical maternal complex member)
- Kif26a (kinesin family member 26A)
- Kifc3 (kinesin family member C3)
- Klf15 (Kruppel-like transcription factor 15)
- Lrrc34 (leucine rich repeat containing 34)
- Ly75 (lymphocyte antigen 75)
- M1ap (meiosis 1 associated protein)
- Manba (mannosidase, beta A, lysosomal)
- Map10 (microtubule-associated protein 10)
- Mcf2l (mcf.2 transforming sequence-like)
- Mir124a-1hg (Mir124-1 host gene (non-protein coding))
- Mlh3 (mutL homolog 3)
- Mras (muscle and microspikes RAS)
- Msc (musculin)
- Mylpf (myosin light chain, phosphorylatable, fast skeletal muscle)
- Mymx (myomixer, myoblast fusion factor)
- Myo1f (myosin IF)
- Ndufb11b (NADH:ubiquinone oxidoreductase subunit B11B)
- Ngly1 (N-glycanase 1)
- Nkx6-3 (NK6 homeobox 3)
- Notum (notum palmitoleoyl-protein carboxylesterase)
- Npr1 (natriuretic peptide receptor 1)
- Ntn1 (netrin 1)
- Nupr1 (nuclear protein transcription regulator 1)
- Ooep (oocyte expressed protein)
- Parvb (parvin, beta)
- Pcolce (procollagen C-endopeptidase enhancer protein)
- Phf11d (PHD finger protein 11D)
- Pla2g5 (phospholipase A2, group V)
- Plcd1 (phospholipase C, delta 1)
- Poglut1 (protein O-glucosyltransferase 1)
- Polr3gl (polymerase (RNA) III (DNA directed) polypeptide G like)
- Pop4 (processing of precursor 4, ribonuclease P/MRP family, (S. cerevisiae))
- Porcn (porcupine O-acyltransferase)
- Pou4f2 (POU domain, class 4, transcription factor 2)
- Ppm1j (protein phosphatase 1J)
- Prdm14 (PR domain containing 14)
- Pros1 (protein S (alpha))
- Prune2 (prune homolog 2)
- Psma8 (proteasome subunit alpha 8)
- Raet1a (retinoic acid early transcript 1, alpha)
- Rarg (retinoic acid receptor, gamma)
- Rasgrp2 (RAS, guanyl releasing protein 2)
- Rasip1 (Ras interacting protein 1)
- Rlbp1 (retinaldehyde binding protein 1)
- Sema4a (sema domain, immunoglobulin domain (Ig), transmembrane domain (TM) and short cytoplasmic domain, (semaphorin) 4A)
- Septin1 (septin 1)
- Serpinb6c (serine (or cysteine) peptidase inhibitor, clade B, member 6c)
- Sfrp1 (secreted frizzled-related protein 1)
- Sgms2 (sphingomyelin synthase 2)
- Slc29a1 (solute carrier family 29 (nucleoside transporters), member 1)
- Slc30a2 (solute carrier family 30 (zinc transporter), member 2)
- Slc47a1 (solute carrier family 47, member 1)
- Smarcd3 (SWI/SNF related BAF chromatin remodeling complex subunit D3)
- Snord89 (small nucleolar RNA, C/D box 89)
- Spg11 (SPG11, spatacsin vesicle trafficking associated)
- Spink1 (serine peptidase inhibitor, Kazal type 1)
- Spire2 (spire type actin nucleation factor 2)
- Srgn (serglycin)
- Stag3 (STAG3 cohesin complex component)
- Stmn3 (stathmin-like 3)
- Sult6b1 (sulfotransferase family, cytosolic, 6B, member 1)
- Tamalin (trafficking regulator and scaffold protein tamalin)
- Tcea3 (transcription elongation factor A (SII), 3)
- Tcf15 (transcription factor 15)
- Tcl1 (T cell lymphoma breakpoint 1)
- Tdrp (testis development related protein)
- Tfeb (transcription factor EB)
- Tgfbi (transforming growth factor, beta induced)
- Tgm1 (transglutaminase 1, K polypeptide)
- Tle5 (TLE family member 5, transcriptional modulator)
- Trf (transferrin)
- Trib3 (tribbles pseudokinase 3)
- Trim63 (tripartite motif-containing 63)
- Triml1 (tripartite motif family-like 1)
- Vegfc (vascular endothelial growth factor C)
- Zbtb8b (zinc finger and BTB domain containing 8b)
- Zfp423 (zinc finger protein 423)
- Zfp704 (zinc finger protein 704)
- Zmat4 (zinc finger, matrin type 4)

Gene list: Htt Gain of function by knock in of htt cag repeat length-7/111 mouse GSE26001 sample 1628
Study: GSE26001
